Gene list: GEMIN5
Species: Homo sapiens
Database: Harmonizome dataset CM4AI KOLF21J CRISPRi Gene Perturbation Atlas
Description: gem (nuclear organelle) associated protein 5. This gene encodes a WD repeat protein that is a component of the survival of motor neurons (SMN) complex. The SMN complex plays a critical role in mRNA splicing through the assembly of spliceosomal small nuclear ribonucleoproteins (snRNPs), and may also mediate the assembly and transport of other classes of ribonucleoproteins. The encoded protein is the snRNA-binding component of the SMN complex. Dysregulation of this gene may play a role in alternative mRNA splicing and tumor cell motility. Alternatively spliced transcript variants encoding multiple isoforms have been observed for this gene. [provided by RefSeq, Nov 2011] (NCBI Entrez Gene Database, 25929)
Set type: gene perturbation
Association: gene-gene perturbation associations by differential expression of gene A following perturbation of gene B
Measurement: gene expression by RNA-seq

Increased expression (364):
SACK1E TIPE1 SLC45A1 LENG1 KIF24 ATL1 PJA1 GNMT RGPD5 CGREF1 ZNF142 PRKCE SMARCAL1 PALM3 MRAP2 ZBTB8B FOXP2 DCAF4 SNX21 PACRGL TMOD2 ANKRD42 PATL2 GCNT4 ACADM
LMBRD2 AAAS ACTN2 MPP3 RRP8 TRPC6 SLC25A48 CCDC60 VEPH1 VSTM2L KATNAL1 FIGNL1 IL17RC KCNJ3 PAX7 DNAAF2 TBX15 GMPPB PNMA1 HACD4 MOCS3 SLC16A11 HMGCL CXXC1 ISG20
GFRA1 GAA TUT1 TNK2 EPHB2 BSPRY ZDHHC1 DMAP1 IRAK2 TCEAL7 SNAP25 NPSR1 RAB26 MOGAT1 CHD5 PAM16 ZNF454 BCHE MCOLN3 MTHFR TFR2 EFNA3 FOXJ1 CYP26A1 SLC44A4
SPHK1 NCCRP1 FAM216B TMEM216 FSCN3 COL16A1 MYO1F NOL4 CYP2U1 LGALS8 TFPI2 EVI5 FAM86B1 MTURN SIRT6 HYKK TRIM73 FGFR3 HAS1 ADAMTSL4 SNPH PSTK REDIC1 NHLH2 EFNB3
AK5 FKBPL PUS10 TNNC1 DUSP8 STX1A SH2D2A COMMD3 USP43 CEBPZOS DOK6 KCND3 MEI4 UBE2QL1 KRABD4 ERO1B MMUT FAM234B TNS1-AS1 NOTCH2NLC PEX39 PVALEF SPDYE21 H2AC4 H3C8
PJVK NALF2 MARCHF2 PLAAT1 WDCP WASHC2C MINDY4 TSPOAP1 SEPTIN4 MYORG PTK2B SHC4 ZNF460 LIPE IZUMO1 CLTC ERBB2 ATG2A COL19A1 CADPS TMEM144 LHCGR PLEKHG6 ABCC8 MVP
EQTN FGD3 ZNF502 NAB2 BNIPL SERTAD3 SCN4A CLIP4 CP RBM4B NPIPB11 ID4 GOLPH3 SPARCL1 OSCP1 GUCY1A2 PRRT1 PLEKHA6 PARS2 PRKCD OR2A14 TMEM231 ARHGAP4 FYN KCNG2
NSMAF ENC1 EBF1 FAM20A SIGIRR GAR1 SPATA3 TBC1D9B CBX8 SNX32 MAGEE1 CCDC22 ZNF420 RASGRP1 MROH8 IL15 TEKT3 RBAK P2RX5 SLC6A11 SCT KLF6 EBF3 LRRC45 GLYATL1
ERICH3 ERICH6 SMAD7 RGS14 DYDC2 SYN1 AMIGO1 RPGRIP1L UBQLN4 SYNE1 MPV17L DLL1 KIF9 RNF128 LRRK1 TEX11 MEIS1 PCSK1 NDEL1 PLA2G6 FBXO15 SMPD2 TEX22 LIF ZNF836
PSMB9 SLC36A2 LRRC27 DLGAP3 RAD9A NR1D1 CPEB1 ABLIM3 ABLIM2 TSPAN17 C2orf42 FAM111B CCKBR GADD45G IGSF6 CYP3A5 ZNF514 RHBDD2 CYP4X1 NFKBIE SCN1A EIF4EBP3 PFN4 KCTD17 WDR17
EFCAB12 ITGA5 ZNF641 MAP4K2 MSH4 OR2H2 SLC28A1 NEFM ABCD1 UBOX5 SLC8A2 TRPM6 MXD3 ITPKC CLPSL2 INPP5E USP30 NEFL MT1M RPUSD4 ALLC RP2 AP4E1 NPIPB5 RIOK1
SPRYD3 GPRC5D MMP11 POPDC2 PPP1R37 SGSH METTL24 SAP25 GALNT9 FAM114A2 OTOGL NCKAP5 MTHFSD DACT2 FLT4 CNBD2 KCNC3 METTL21C ME3 TTYH2 ZHX1 SGCZ DACT1 APBA1 BAIAP2
PIANP TMCC2 CNBD1 TSPAN31 ADGRF3 MED9 ORMDL3 TRIM21 ACKR4 TFIP11 PRNP ZNF214 ZNF488 CELA2B SPDEF LPAR6 MUTYH DHX36 PRKAA2 GRPEL1 NAT9 SCRN3 HDAC6 GNAZ RGS9
SCYL3 ATP10B PAQR9 GAS2L3 USP16 DRC11 IDH1 WTAP SLC25A4 USP44 POU2F1 CELF5 MYO3A ZNF33B EEF1AKMT4 ANO2 TMEM167A RRP36 SH3GL3 ME2 CKAP2 TRNT1 RAI14 AAGAB NEK4
POLG2 MRPL41 RBIS TAGLN CSPP1 BMPR2 POR ZBED8L ACTC1 RABIF TTC9C YIPF1 UHRF2 WIPF3

Decreased expression (151):
POLR2J3, SLAIN1, TENM4, BAZ2A, PSEN1, CDK1, RAB28, ZNF322, ARMH4, RNF5, KSR1, FAM20B, GPHN, PTPRT, DGKD, MCM6, LRRC37B, POLR2D, DOCK6, CABLES1, MFAP3, CA8, ARHGEF10L, BTBD10, HIRIP3,
STEAP2, TSHZ3, GINM1, ZNF346, PFDN6, MON2, PDE3B, EGFL7, RNF10, ASIC2, TOX3, MYO18A, SMC2, GALNT17, IFNGR2, COQ8B, QARS1, SELENOS, GTF2E2, MIS18BP1, LRR1, SAP18, TANC2, GPR160, RAB11FIP1,
NSDHL, CSKMT, HCN1, RABEP2, ANLN, VPS35L, RAD51B, TARBP2, GLUL, TICRR, COPS2, HJURP, EIF1B, MPZL1, UPF1, CTNNBIP1, GOLPH3L, ACVR1, PRKCSH, COL6A2, HEATR5A, HNRNPA1, USP34, WDR41, UAP1,
ADPGK, CADPS2, PGPEP1, CDIP1, TTF2, RAB9A, RDX, ABI1, ZNF654, LCK, CDK2AP2, EXOSC3, CLCN5, AOPEP, REXO2, CTSV, PPFIBP1, PUM2, OBSCN, SEC22C, RRAGD, TUBGCP2, CCNF, PRRC2B, ZFR,
KCTD10, ZBED5, TRIP10, UFD1, SLC5A6, SFT2D1, TRAF4, DDX56, BMPR1B, PET117, INTS7, STX10, CTU1, ZPR1, SPAST, EIF2B1, CEMIP, EPHB1, ELK1, ESRP2, IFT74, RARG, CAVIN1, OGFR, ZNF623,
EPS15L1, ZC3HC1, VEGFB, PGAM5, ERBB3, ZIC3, STK16, MPG, POLR2E, PIH1D1, TAF4, NOP56, ENO1, DNAH14, SNU13, FTH1, KPNA2, METTL8, CHMP2A, MRPS5, ZNF277, KIF22, LEPR, RNF34, MTHFD1,
RBMX
